# GSE135842 2 V 3 DOXORUBICIN HUMAN

Organism: Homo sapiens
Source: Enrichr library RummaGEO DrugPerturbations 2025
Set type: genes differentially expressed after treatment with a drug or compound
Resource: https://rummageo.com/

Up-regulated or higher (39):
TRAF1, CCL5, NCOR2, SLBP, PTTG1, MGST1, TOX4, ADAM12, AJAP1, TNFSF18, BCL7A, GRIN2D, DLK1, MOXD1, BIRC3, FGF1, CHI3L1, IL32, SFXN1, TMCO1, C2orf78, CAPN2, SPANXA2, CDCA7, SLC35F2,
STRADB, GABBR2, MRPL36, GALNT17, NPY, TRABD2A, EDNRB, GNAO1, TBX15, C3, PTN, PEG10, ELAVL3, BCAM

Down-regulated or lower (27):
- IGFBP4 (insulin like growth factor binding protein 4)
- IGFBP5 (insulin like growth factor binding protein 5)
- KRT34 (keratin 34)
- GALP (galanin like peptide)
- PTGS1 (prostaglandin-endoperoxide synthase 1)
- COLEC12 (collectin subfamily member 12)
- KIF26B (kinesin family member 26B)
- COL4A1 (collagen type IV alpha 1 chain)
- TPRG1L (tumor protein p63 regulated 1 like)
- KRTAP1-5 (keratin associated protein 1-5)
- PRR16 (proline rich 16)
- LAMA2 (laminin subunit alpha 2)
- CITED2 (Cbp/p300 interacting transactivator with ED-rich tail 2)
- KRT19 (keratin 19)
- ALDH1A1 (aldehyde dehydrogenase 1 family member A1)
- GJA1 (gap junction protein alpha 1)
- COL11A1 (collagen type XI alpha 1 chain)
- WBP1L (WW domain binding protein 1 like)
- KRT7 (keratin 7)
- GDF10 (growth differentiation factor 10)
- PLEKHA6 (pleckstrin homology domain containing A6)
- TINAGL1 (tubulointerstitial nephritis antigen like 1)
- CCN2 (cellular communication network factor 2)
- CAMK1G (calcium/calmodulin dependent protein kinase IG)
- RAB3B (RAB3B, member RAS oncogene family)
- KRTAP3-1 (keratin associated protein 3-1)
- KRT38 (keratin 38)

Study: GSE135842
